linc1274 experiment 55
Mus musculus, LncRNA2Target, expression changes after lncRNA knockdown or overexpression

Genes that go up (5):
- 9630041G16Rik (RIKEN cDNA 9630041G16 gene)
- Adam12 (ADAM metallopeptidase domain 12)
- Adgrg5 (adhesion G protein-coupled receptor G5)
- Polr3e (polymerase (RNA) III (DNA directed) polypeptide E)
- Tmc3 (transmembrane channel-like gene family 3)
